CCT241533
Homo sapiens, Enrichr library Proteomics Drug Atlas 2023

Set type: proteins whose abundance changes after treatment with a compound
Resource: https://www.nature.com/articles/s41587-022-01539-0

Up-regulated or higher (148):
- TEDC1 (tubulin epsilon and delta complex 1)
- RGL3 (ral guanine nucleotide dissociation stimulator like 3)
- ZNHIT6 (zinc finger HIT-type containing 6)
- EIF2B2 (eukaryotic translation initiation factor 2B subunit beta)
- TST (thiosulfate sulfurtransferase)
- MAGEA2 (MAGE family member A2)
- RABAC1 (Rab acceptor 1)
- SEPTIN7 (septin 7)
- EDRF1 (erythroid differentiation regulatory factor 1)
- CDC37 (cell division cycle 37, HSP90 cochaperone)
- CLK1 (CDC like kinase 1)
- COL14A1 (collagen type XIV alpha 1 chain)
- PPP1R35 (protein phosphatase 1 regulatory subunit 35)
- OSBPL7 (oxysterol binding protein like 7)
- CR2 (complement C3d receptor 2)
- DUSP4 (dual specificity phosphatase 4)
- FTH1 (ferritin heavy chain 1)
- MIEF2 (mitochondrial elongation factor 2)
- SPICE1 (spindle and centriole associated protein 1)
- TTC27 (tetratricopeptide repeat domain 27)
- ASB7 (ankyrin repeat and SOCS box containing 7)
- OGFRL1 (opioid growth factor receptor like 1)
- FAM111B (FAM111 trypsin like peptidase B)
- HPS3 (HPS3 biogenesis of lysosomal organelles complex 2 subunit 1)
- PCMTD2 (protein-L-isoaspartate (D-aspartate) O-methyltransferase domain containing 2)
- RELB (RELB proto-oncogene, NF-kB subunit)
- CDC14A (cell division cycle 14A)
- POLK (DNA polymerase kappa)
- DLG5 (discs large MAGUK scaffold protein 5)
- RIPK4 (receptor interacting serine/threonine kinase 4)
- ZNF675 (zinc finger protein 675)
- ATP6V1F (ATPase H+ transporting V1 subunit F)
- NFKB2 (nuclear factor kappa B subunit 2)
- CCNE1 (cyclin E1)
- JUNB (JunB proto-oncogene, AP-1 transcription factor subunit)
- PARP8 (poly(ADP-ribose) polymerase family member 8)
- ADARB1 (adenosine deaminase RNA specific B1)
- C1QTNF3 (C1q and TNF related 3)
- DNAAF2 (dynein axonemal assembly factor 2)
- TRAF3IP2 (TRAF3 interacting protein 2)
- SELENOO (selenoprotein O)
- FBXL6 (F-box and leucine rich repeat protein 6)
- BAHCC1 (BAH domain and coiled-coil containing 1)
- NT5E (5'-nucleotidase ecto)
- NRP1 (neuropilin 1)
- MAP1LC3B2 (microtubule associated protein 1 light chain 3 beta 2)
- TAF1D (TATA-box binding protein associated factor, RNA polymerase I subunit D)
- DNAJA4 (DnaJ heat shock protein family (Hsp40) member A4)
- SSNA1 (SS nuclear autoantigen 1)
- NCKIPSD (NCK interacting protein with SH3 domain)
- ALAS1 (5'-aminolevulinate synthase 1)
- TGFB1I1 (transforming growth factor beta 1 induced transcript 1)
- TRIM23 (tripartite motif containing 23)
- HIVEP1 (HIVEP zinc finger 1)
- YIPF1 (Yip1 domain family member 1)
- OAF (out at first homolog)
- PEX26 (peroxisomal biogenesis factor 26)
- RIOK2 (RIO kinase 2)
- CUL7 (cullin 7)
- FXR1 (FMR1 autosomal homolog 1)
- FOSL2 (FOS like 2, AP-1 transcription factor subunit)
- PLAUR (plasminogen activator, urokinase receptor)
- CHKB (choline kinase beta)
- TMED3 (transmembrane p24 trafficking protein 3)
- CLK4 (CDC like kinase 4)
- CCND3 (cyclin D3)
- HMCES (5-hydroxymethylcytosine binding, ES cell specific)
- ABCA2 (ATP binding cassette subfamily A member 2)
- CCNT2 (cyclin T2)
- B3GNT3 (UDP-GlcNAc:betaGal beta-1,3-N-acetylglucosaminyltransferase 3)
- SKIL (SKI like proto-oncogene)
- ELL3 (elongation factor for RNA polymerase II 3)
- TTC14 (tetratricopeptide repeat domain 14)
- RAET1G (retinoic acid early transcript 1G)
- ZNF317 (zinc finger protein 317)
- ATP6V0D1 (ATPase H+ transporting V0 subunit d1)
- SLC26A6 (solute carrier family 26 member 6)
- PITPNM1 (phosphatidylinositol transfer protein membrane associated 1)
- PLEKHN1 (pleckstrin homology domain containing N1)
- ENTPD2 (ectonucleoside triphosphate diphosphohydrolase 2)
- ORC1 (origin recognition complex subunit 1)
- MTRR (5-methyltetrahydrofolate-homocysteine methyltransferase reductase)
- SNX10 (sorting nexin 10)
- OTUD5 (OTU deubiquitinase 5)
- ZXDC (ZXD family zinc finger C)
- TNS4 (tensin 4)
- JOSD1 (Josephin domain containing 1)
- GABARAPL2 (GABA type A receptor associated protein like 2)
- MYL9 (myosin light chain 9)
- CAMK1D (calcium/calmodulin dependent protein kinase ID)
- CLK3 (CDC like kinase 3)
- DRC9 (dynein regulatory complex subunit 9)
- CENPE (centromere protein E)
- STK35 (serine/threonine kinase 35)
- FICD (FIC domain protein adenylyltransferase)
- NAIF1 (nuclear apoptosis inducing factor 1)
- FAM171B (family with sequence similarity 171 member B)
- GCH1 (GTP cyclohydrolase 1)
- KBTBD8 (kelch repeat and BTB domain containing 8)
- KLHDC10 (kelch domain containing 10)
- RWDD1 (RWD domain containing 1)
- NAA80 (N-alpha-acetyltransferase 80, NatH catalytic subunit)
- COQ10B (coenzyme Q10B)
- HLA-B (major histocompatibility complex, class I, B)
- CD81 (CD81 molecule)
- SEC11C (SEC11 homolog C, signal peptidase complex subunit)
- CDKN1A (cyclin dependent kinase inhibitor 1A)
- COASY (Coenzyme A synthase)
- WSB1 (WD repeat and SOCS box containing 1)
- SAT2 (spermidine/spermine N1-acetyltransferase family member 2)
- LARGE2 (LARGE xylosyl- and glucuronyltransferase 2)
- LIMK2 (LIM domain kinase 2)
- CD47 (CD47 molecule)
- CCNDBP1 (cyclin D1 binding protein 1)
- ZDHHC23 (zDHHC palmitoyltransferase 23)
- SBNO2 (strawberry notch homolog 2)
- CCN3 (cellular communication network factor 3)
- AHR (aryl hydrocarbon receptor)
- CCNQ (cyclin Q)
- PLEK2 (pleckstrin 2)
- CLK2 (CDC like kinase 2)
- RETSAT (retinol saturase)
- SLC7A6OS (solute carrier family 7 member 6 opposite strand)
- GBA2 (glucosylceramidase beta 2)
- SOCS2 (suppressor of cytokine signaling 2)
- TP73 (tumor protein p73)
- OASL (2'-5'-oligoadenylate synthetase like)
- CEP83 (centrosomal protein 83)
- TXNRD3 (thioredoxin reductase 3)
- SGSH (N-sulfoglucosamine sulfohydrolase)
- PANK3 (pantothenate kinase 3)
- ISG20 (interferon stimulated exonuclease gene 20)
- TSPAN4 (tetraspanin 4)
- PITPNM2 (phosphatidylinositol transfer protein membrane associated 2)
- ICAM5 (intercellular adhesion molecule 5)
- CCNE2 (cyclin E2)
- ABCC5 (ATP binding cassette subfamily C member 5)
- ADAR (adenosine deaminase RNA specific)
- PRAME (PRAME nuclear receptor transcriptional regulator)
- GRB7 (growth factor receptor bound protein 7)
- USB1 (U6 snRNA biogenesis phosphodiesterase 1)
- TGFB1 (transforming growth factor beta 1)
- ADAT3 (adenosine deaminase tRNA specific 3)
- CYBRD1 (cytochrome b reductase 1)
- MARK4 (microtubule affinity regulating kinase 4)
- ZBED1 (zinc finger BED-type containing 1)
- SLC30A3 (solute carrier family 30 member 3)
- TPGS1 (tubulin polyglutamylase complex subunit 1)

Down-regulated or lower (145):
FADS1 UBE2NL PWWP3A NECTIN3 CPD TAF10 PEG10 DENND3 GCAT SYT1 TSSC4 PAH LZIC FRY ISCA2 RCN1 FLNA DAAM1 CLU ATOX1 HPCAL1 SRGAP3 SLC38A9 SS18L1 CD109
PRKCSH ACY1 COX7A2 CELSR1 UBE2G1 MAP3K21 DLG1 FHIT IVNS1ABP FRAS1 PDRG1 CYP24A1 PSAP CPA4 MDM4 ADM BMP4 SQLE INPP5J SOD1 COL12A1 SPIRE2 NOS1AP IRGQ BCAM
RNASET2 TMOD3 HECW2 FDFT1 IKBKG ARHGAP18 PIP SUSD2 IGBP1 KHSRP HPCAL4 ABCC2 MT1E LPP IRS2 SCD SLC29A2 SNCA PCSK9 NR1D1 PPP1R2 CEMIP ALG3 GSTO2 CD2BP2
SYNE2 DMD FGFBP1 HYKK STMN1 PLEC H1-0 SERPINE1 MED8 ALCAM NFATC2IP PNPO F13A1 CDA GLG1 GLI2 CSRP2 WNT16 HBA1 BOK SH2D5 HOXB8 RGN HDGF TMEM59
OPTN UQCRB CARHSP1 CENPH LDLR STMN2 ADGRF1 CD58 TPM4 WTAP CCDC85B HMGCR LRP11 NAP1L4 TSPAN15 DDAH2 DONSON PER2 ERBB4 TMEM200A JPT1 TANK SERINC5 FGB NEBL
MTCL1 CAV1 LTBP3 TPM3 PRDX3 TIMP2 TMEM14C GEM KITLG BHLHE40 COBL GJB3 TPCN1 MRPL33 F3 SLC38A2 PEX14 TPM1 LZTFL1 PSME1
